Tetracycline-1500 mg/kg in Water-Rat-Liver-1d
Rattus norvegicus, Enrichr library DrugMatrix

Set type: genes differentially expressed in rat or human cells and tissues after a compound
Resource: https://ntp.niehs.nih.gov/drugmatrix/

Up-regulated or higher (306):
Cops4, Cyp7a1, Prodh2, Oaf, Clu, Dnpep, Tmem50a, Vtn, Ahcy, H1f0, Atp5mf, Jagn1, Areg, Puf60, Ctsf, Aldh3a2, Pbld1, Usp3, Furin, Clpp, Jtb, Cisd1, Asgr2, Snx5, Isca2,
Selenbp1, Akr1a1, Eif3g, C5h1orf50, Urah, Nupr1, Gsta2, Psmb7, Aspg, Mtarc1, Gck, Pkp2, Grhpr, C1qb, Gchfr, Pitpnb, Mbl1, Acaa1b, Smpd1, RGD1565157, Herpud1, Pemt, LOC679725, A2m, Isyna1,
Bms1, RT1-Da, Klkb1, Plekhf1, Pyroxd2, Gdf15, Fmo5, Serpina10, Mst1, Fmo1, Orm1, Comt, Rdh11, Stx5, Pccb, Stbd1, Clk4, Plcg2, Trappc6a, Dgat2, C1s, Glyatl2, Arap1, C4bpa, Mrpl28,
Txndc15, Serpina3n, Plcg1, Sult1a1, Sars1, Nsdhl, Nedd8, Eef1b2, Stap2, Mpnd, Ip6k1, Stard10, Serping1, Abcc6, Fetub, Slc25a10, Ccs, Tmem97, Apoa5, Psenen, Papss2, Fads1, Ebp, Serpina3m, Sertad1,
Dlc1, Sds, Gmfg, Nit2, Serpind1, Tcp1, Bri3, Hexa, Plg, Hspa8, Cpt1a, Cops6, Stat3, Rdh16, Tmem176a, Cebpa, Pfkfb1, Pmvk, F10, Mat1a, Khk, HSD3B, Abat, Rps15, Tmbim6,
Nit1, Fn1, Fmo3, Slc25a30, Rab29, Lhpp, Dmgdh, Cnppd1, Cdip1, RGD1561181, Sar1b, Cops9, Spp2, Plbd2, Cyp8b1, Pnpla2, Naxd, Psme1, Naxe, Mpst, Apoa2, Ap2m1, C1qc, Churc1, Cox14,
Itih3, Retreg1, Cpn1, Npc2, Cxcl1, Alad, Ntmt1, Atp13a1, Gamt, Cope, Pigr, Idi1, Rbp1, Sc5d, Xtbd1, Eef2, Clec4f, Tst, Sod1, Nedd4l, Mrpl30, Slc6a13, Erlin1, Cavin2, Nop53,
Acly, Ndufs7, Timm13, Nr1h3, P4hb, Dhrs3, Haao, Pmpca, Pold4, Hmgcr, Ak3, Btrc, Retsat, Sparc, Pcolce, Atp5po, Fcgrt, Nr1i2, Tmt1a, Copz1, Mvk, RGD1564906, Abtb1, Babam2, Msmo1,
Rnpep, Apoe, C13h1orf115, Cd302, Scarb1, Hrg, Anapc2, Acadvl, Csad, Il6r, Masp2, Hsd17b6, Asgr1, Fcna, Prdx2, Mcl1, Hsd17b2, Hoga1, Ndufb8, Tpd52l1, Pafah1b3, Acox2, Akr1c14, Dpys, Rpl12,
Ctsl, Brox, Mvd, Use1, Exosc5, Apcs, Fbxw5, Stat2, Serpina11, Slc39a4, Plec, Ca5a, Fahd2a, Fasn, Rpl10a, Rps6, Mrps24, Dmap1, Zfand6, Lamtor4, Apoa1, Nap1l4, Gnmt, Rsl1d1, Mrps23,
Cpq, C4bpb, Osgin1, Alas2, Cisd3, Emc3, Trap1, Acss2, Plekhb1, Urod, Fads2, Jade1, Abhd2, Phpt1, Upb1, Tyrobp, Os9, Nme3, Guk1, Alb, Slc22a18, Echdc2, Manbal, Sdc2, Enpp2,
Slc22a7, Fgf9, Dio1, Map2k5, Rpl32, Ftcd, Fgb, Mtarc2, LOC366772, Tln1, Lss, Fdft1, Hp, Pts, Tprg1l, Tmem14c, Pcyt2, Usp18, Agt, Cfi, St3gal6, Rack1, Klc4, Col18a1, Itih4,
Pnp, Gjb1, Tmem256, Vkorc1, Macroh2a1, Iah1

Down-regulated or lower (294):
Ppp1r3c, Rab38, Mrps7, Gstm1, Gsta3, Rad23b, Hsd17b12, Slc34a2, Hmgcs1, Znrf1, Bet1, Rpl6, Gbe1, Vps51, RGD1309362, Ethe1, Skic8, Tfrc, Gdi2, Fbxo9, Nqo1, Apoc1, Ppa1, Chchd3, Ca3, Tnfrsf9,
Mdh2, Icam1, Cdc42, Tln2, Glul, Wfdc2, Pgap6, Zfp36l1, Pdia4, Manba, Vdac2, Cavin3, Atp5f1a, Calm2, Stmn1, Selenof, Pcbp1, Abcb11, Ndufv2, Selenop, Hspe1, Prelid1, Kmt2b, Exosc4, Eif2s3,
Shfl, Hacd2, Adi1, Gemin6, Adora3, Rps10, Cyp1a2, Hprt1, Bzw1, Rps11, Gpha2, Pxmp2, Rcl1, Sdhb, Akr7a3, Rbis, Tacr1, Ldha, Mcee, Plau, Cyp3a18, Rnls, Tm4sf4, Fabp7, Vamp4,
Hadhb, Fabp1, Tsc22d1, Kdelr2, Txnip, Manf, Vps29, Gfm1, Rps19, Nipsnap3a, Otc, Acox1, Lsm5, Gnpnat1, Mal2, Rpl18, Prdx1, Ran, G6pc1, Ephx1, Aldh6a1, Sod2, Creg1, Slc7a12, Pdia3,
Tpt1, Clpx, Nipsnap1, Sult2a1, Rps8, Phlda3, Cd14, Cmpk1, Prodh1, Ybx1, Tram1, Ppp3r1, Bkgd, Canx, Lage3, Dnaja2, Ndufb10, Ndufb5, Smim14, Kdelr1, Aadat, Asic3, LOC685548, CES5, Ugp2,
Sqor, Rida, Serp1, Gda, Ssr3, Cyp3a23-3a1, Snx3, Perp, Coa5, Sccpdh, Mrpl41, Pgam1, Npm1, Pabir1, Cyp2c6, Ccl6, Rnase4, Srd5a1, Nlgn2, Enpep, Mpc1, Tat, Ankrd13c, Slc38a2, Rai14,
Popdc2, Mif, Pnrc2, Ttn, Rpl39, Hao2, Cyp4f6, Nme2, Abhd8, Tmed2, Serpina3c, Esd, Auh, Tm9sf2, Nme1, Kcna2, Etfb, Immt, Lamtor2, Pecr, Slc40a1, Cyp51, Lypla1, Rrp7a, Atp5f1c,
Amacr, Ybx3, Pdia5, G0s2, Atp6v0b, Srsf5, Uqcrc2, S100b, Sult1e1, Sdhd, Acadm, Pon1, Marchf6, Hnrnpk, Cdo1, Fbp1, Rarres2, Psma1, Washc3, Adtrp, Crym, Cyb5a, Atp5mc1, Cideb, Dpyd,
Acta2, UGT1A6, Rbm39, Hspa5, Cyp2c11, Ldhal1, Ttc13, Carhsp1, Tsku, Lcat, Avpr1a, Cyp2c22, Fth1, Cox5a, Cstb, Swi5, Cth, Tceal8, Prdx4, Stac3, Tpsb2, Ctsc, Tmed7, Atp5mc3, Banf1,
Bag3, Sub1, Tmem205, Cox7b, Rps3a, LOC120101643, Akap4, Stt3b, Baat, Dhtkd1, Nrep, Pacc1, Ccdc47, C3, Nfe2l2, Sec11a, Rab5if, Ndufb11, Dstn, Nudt4, Hibadh, Insig2, Rnf5, Gclc, Tubb4b,
Adhfe1, Ssr2, Pck1, Gc, Creld2, Cyp2f4, Abi1, Ugt2b15, Dusp2, Cmbl, Ubl3, Laptm4b, Grpel1, C1qbp, Psma4, Rpl23, Mgst1, Id3, Uqcrh, Mtch2, Acaa2, Ibsp, Fbh1, Cdc50a, Rps20,
Pnrc1, Wbp2, Ehhadh, Atp5pb, Arf4, C9, Cxxc5, Mrpl32, Kank1, Cltc, Ppm1a, Cdh1, Echs1, Nfatc4, Cycs, Hmgn1, Pah, Slc10a1
